Organism: Homo sapiens
Source: Enrichr library RNAseq Automatic GEO Signatures Human
Set type: genes differentially expressed between conditions of a GEO RNA-seq study

Up-regulated or higher (250):
AAK1, ABI3, ABRACL, ACADM, ACOT7, ACSL1, ACTB, ACTG1, ADA, AGPAT3, ALDH1B1, ALDOA, ALDOC, AP3S1, ARHGAP11A, ARHGAP31, ASPM, ATF5, ATP5PB, ATP5PF, AURKA, BCKDK, BIRC5, BIVM, BMAL2,
BRCA2, BUB1, BUB1B, C1QBP, CABLES1, CAPRIN1, CCL17, CCL22, CCL3, CCNB1, CCNG1, CCT4, CCT5, CCT6A, CCT8, CD226, CD274, CD58, CD70, CDC20, CDC25A, CDCA4, CDCA8, CDK1, CDK4,
CENPE, CHMP5, CKAP5, CKS2, CLSPN, CLTC, CMAS, COX5A, CPNE7, CRYZ, CTNNAL1, DCAF12, DCLRE1A, DDIT4, DEPDC1B, DESI1, DGKH, DHCR24, DLGAP5, DNA2, DTL, EIF2S1, ENO1, ENO2, ERO1A,
ETFA, FAS, FASN, FDXR, FEN1, FH, FKBP1A, FOCAD, FSCN1, GAPDH, GFPT1, GMNN, GPI, GSTO1, HDGF, HELLS, HIC1, HK2, HMGA1, HMMR, HNRNPAB, HSPA4L, HSPD1, IARS1, IFI35,
IFI6, IFITM1, IKZF2, INTS7, IRF7, JPT1, KCNN3, KEAP1, KIF14, KIF23, KLHL23, KNSTRN, KRT19P2, KSR1, LAP3, LARP4, LDHA, LDHB, LIMA1, LMNB2, LYAR, MAD2L1, MAPK6, MATCAP1, MCM10,
MCM4, MDH1, MELK, MGLL, MIB1, MIF, MINPP1, MKI67, MKNK2, MLEC, MLLT3, MNMIP1, MRPL15, MRPL17, MTFP1, MTHFD2, NCAPG, NCKIPSD, NDFIP2, NEUROG2, NME1, NPM3, OLA1, OSTC, P4HA1,
PA2G4, PAICS, PAM, PARPBP, PARVB, PCGF2, PELO, PFKFB4, PFKM, PFKP, PGAM1, PGK1, PGM1, PIF1, PIK3R6, PKM, PLEKHH3, PLK1, POFUT4, POLQ, POP1, PPIL1, PRC1, PRDX1, PRDX3,
PRMT1, PRMT5, PRR11, PSMA2, PSMD14, PSMG1, PUS7, RACGAP1, RAD54B, RAN, RANBP1, RAP2A, RASSF4, RCC1, RDX, RFLNB, RGS10, RUMY2, RXRA, S1PR2, SACK1D, SAP30, SCOC, SEPTIN11, SFXN1,
SLAMF1, SLC16A1, SLC25A10, SLC29A1, SLC30A1, SLC39A1, SLC43A3, SLC5A3, SLCO5A1, SQLE, SRC, SRPK1, STAT1, SUV39H2, TBC1D2B, TFDP1, TFRC, TICRR, TIPARP, TJP2, TMX1, TNFRSF13B, TNFSF11, TNIP1, TOP2A,
TPI1, TPM4, TPX2, TRAC, TRIM25, TRIP13, TUBB, TXN, TYMS, UBAP2, UBE2S, UCK2, USP18, VBP1, VDAC1, VDAC3, VEGFA, VKORC1L1, VMP1, WDHD1, YEATS2, YWHAE, YWHAG, ZC3H12C, ZMAT3

Down-regulated or lower (250):
ABCA1, ABCA2, ABCA7, ABCG1, AC002400.1, AC019181.3, AC125232.1, ACVR1B, ADAM28, ADARB1, ADCY10P1, AFF3, AHNAK, ANKRD44, APBB1, APLP2, ARHGAP15, ARHGAP25, ARHGAP4, ARL4A, ARRDC2, ARRDC3, ATP2A3, BACE2, BACH2,
BCL7A, BCL9L, BZW2, C1orf162, C9orf72, CAPN3, CARNS1, CBX7, CCDC112, CCDC91, CCNDBP1, CCNL1, CCR9, CCSER1, CD37, CD55, CDCA7L, CHMP7, CHPT1, CLASRP, CLCN4, CNOT6L, COBLL1, CORO2B, CREBRF,
CRTC1, CSGALNACT1, CSNK1G3, CTD-2207O23.3, CWF19L2, CXCR5, CYB561A3, DENND1B, DISP1, DNAH1, DNAH10, DNAJC10, DOCK11, DOP1B, DUSP1, ECE1, EMBP1, EPC1, EPHB6, ESR1, EXOC6, FAM117B, FAM177B, FAM53B, FCRL1,
FCRL2, FCRL3, FLOT2, FNDC9, FOS, FOSB, FRAT1, FRMPD3, GABBR1, GALNT3, GGA2, GLIPR2, GLRX5, GSAP, HBP1, HEATR5B, HERC3, HLA-DOB, ICA1L, IGF1R, IQCN, IRS2, JAZF1, JUND, KAT6A,
KBTBD2, KCNQ1, KDM4C, KIF21B, KLF2, KLHL24, L3MBTL3, LAIR1, LFNG, LHPP, LINC00674, LPP, LRRC37A16P, LRRN2, LY9, LYST, MAGED4B, MAML3, MAP4K4, MAPK13, MARCHF1, MARF1, MATN1, MORC3, MTCO1P51,
MTM1, MTMR1, MTMR10, MTMR8, MTSS1, MTURN, MYO15B, NBPF10, NBPF11, NBPF14, NBPF19, NBPF25P, NBPF9, NDFIP1, NFATC2, NIBAN3, NOTCH2, NOTCH2NLA, NR1D2, NR4A2, NUAK2, NUP88, NXF1, OSBPL10, OSER1,
OTUD1, PCDHB16, PDCL3P5, PDE7B, PECAM1, PHF10, PIK3IP1, PIP4P1, PLEKHG1, PLEKHM1P1, PNPLA2, PNPLA8, PRDM11, PRDM4, PRKN, PTGER4, PTPRC, RABEP2, RASA2, RASGEF1B, RASGRP2, RBBP8P1, RCAN3, RGPD5, RIC3,
RIPOR2, RNF141, RP11-255E6.5, RP11-2H8.4, RP11-452K12.6, RP11-458D21.5, RP3-453I5.2, RPL32P1, RPS16P5, RPS19P6, RPS6KA5, SBDSP1, SCML4, SEMA4B, SENP7, SERPINB6, SESN1, SETD7, SF1, SIGLEC10, SMAGP, SMCHD1, SNRK, SNX2, SNX29P2,
SPOCK2, STIM2, STK39, STRIP1, SYNE1, TANC2, TAPT1, TBC1D10C, TBC1D9, TCP11L2, TIMP2, TMEM167AP1, TMT1A, TNFRSF10A, TNRC18P1, TPM1, TRA2B, TRAK2, TRMO, TSPAN13, TSPAN18, TSPAN32, TUB, TUBA1A, U2AF1L4,
UCP2, UGT8, USF3, VAMP2, VAV3, VPS13C, VPS13D, WDFY2, WDR48, YPEL1, YPEL5, ZBTB16, ZBTB18, ZBTB37, ZEB2, ZMAT1, ZNF331, ZNF487, ZNF532, ZNF727, ZNF831, ZNF844, ZNF860, ZSWIM6, ZXDC

Gene list: Landscape H3K4Me3 Human Cd19 GSE106851 1
Study: GSE106851
